Kat5 KD mouse GSE31008 sample 1323
Mus musculus, Enrichr library Gene Perturbations from GEO

Study: GSE31008
Set type: genes differentially expressed after knockdown, knockout, mutation or overexpression of the named gene
Resource: http://www.ncbi.nlm.nih.gov/geo/

Up-regulated or higher (424):
Pramel6, Kiss1, Cited1, 9530057J20Rik, H1f5, Hdc, Terc, Cidea, Unc93a, Limch1, Bcan, Marveld1, Kcna1, Ccno, Lpar1, Zpbp2, Dennd4c, Spns3, Speer4d, H2bc27, Kcne2, C130073F10Rik, Zcchc12, BC061212, Platr26,
Cfap52, Ercc4, Cstdc4, AF067063, Sqor, Sema7a, Krt23, Meis2, Gm5622, Defa-rs2, Or8b57, Alox12e, Spz1, Tppp3, Apol7a, Mlf1, Ier5, Fcgr2b, Krt79, Tesc, Cwh43, Spink1, Or10a5, Cacna1s, Fxyd4,
Kctd12, AY761184, Adad2, Naalad2, Gsdma, Csrnp2, Tcstv3, Ckmt1, AI428898, Cited4, Qpct, Spesp1, Smpd3, Krtap5-1, Rasgef1c, Tgfbi, 4930573O21Rik, Dock9, Bicc1, Smim48, Edn2, P4ha2, Adipoq, Cd82, Ccnd2,
Rcsd1, H2bc14, Smc1b, Rdh1, Ramp2, Mgll, Sdr42e1, Cfap53, Abra, Fgf1, Krt71, Cst7, Dusp10, Sting1, Asprv1, Zmat1, Morn5, Ccser1, Or1p1c, Ifng, Anxa10, Usp17la, Or6c217, Inpp4b, Mfap4,
Hspb3, 1700057H21Rik, Coch, Mafb, Dmrt2, Dll1, Gm8267, Ceacam19, Aldh1a2, Os9, Prnd, Qpctl, Cep57l1, Ankrd22, Cbr4, Thnsl2, Gm17767, Ltb, 2410137M14Rik, Fgf18, Ulk4, LOC625240, Mindy4b-ps, Marchf1, Cd163,
Tmsb15l, Or2y13, Cdkn1c, Foxa2, Efr3b, Myo7a, Or8b35, Adh7, Krtap31-2, Vstm5, Fam229b, Usp17lb, A430060F13Rik, Sycp1, Cldn5, Zfp352, Slc26a2, Spink2, Adcy2, Exoc3l4, Pramel48, Ripk3, Hspa1b, Prkch, Hoxa10,
Alyreffm10, Cfap161, Timp3, Rxrg, 1700010D01Rik, Pbp2, Tiam2, Vmn1r227, 1700052K11Rik, Sh3kbp1, Dst, Exoc3l, Gm11545, S100a14, Foxd1, Arhgef26, Rbmy, Eif1ad7, Pdzrn3, Slfn5, Gm3643, Nefm, Trmt9b, Slc11a1, Pif1,
Fam186b, Slc23a3, Btbd17, Dcc, Tcp11l2, Nsg2, Pramel7, Zscan4c, Tac4, Usp17le, Fbp1, Scamp1, Cyp2s1, Dnase1, C2cd4b, Msln, Rab39a, Fam151a, Sp140l1, Insc, Tbc1d12, Speer5-ps1, Tcstv2c, Tdpoz9, 5031425E22Rik,
Pts, Myot, Dusp28, Eif1ad8, Zfp217, Clca1, Rnf227, Arg2, B3galt5, Tcta, Echdc3, Oas1e, Tle6, Tent5c, Tbx21, Trem2, Dgat2, BC051142, Neto2, Stom, 1810062O18Rik, Fgg, Ly6c2, Speer4cos, Defb13,
Cypt2, 1700010N08Rik, Ctxn3, 4930486L24Rik, Guca1a, Ddr2, Gm7104, Csgalnact2, Slc32a1, Aass, Lonrf3, Ddit4l, Lrrk2, Oas1a, Samd9l, Upb1, Nptx2, Gm16367, Chga, Asgr2, Or10al4, Syce1, Msantd5f6, Krtap5-4, Akr1c18,
Pdcd1, Acer1, Oas1d, H2bc4, Pmaip1, Ecm2, Alox15, Pgcka1, Dnajb14, Ift70b, Serpinb1b, Bhlhe23, Chst7, Sp110, Aqp3, Plin5, 0610005C13Rik, Ldaf1, Lmx1a, Abhd3, Bach1, Acadvl, Pcdh8, Skor1, Or1e30,
Wif1, Dync1i1, H2bc23, Ren2, Hp, Glrx, H2bc12, Dhh, Ndrg1, Zfp809, Rhbdl2, Adamts8, Wdr17, Sftpd, Sp140l2, Ninj2, Nat8f2, 1700024G13Rik, Ctsh, Eif1ad15, E330037M01Rik, Lhx5, Rad51ap2, Atp13a4, Nelfa,
Isoc2b, Srgn, Ric3, Ccl3, Dnah7b, Rarres1, Asb12, E130202H07Rik, Apol6, Gm8579, Hspa1a, Cd96, Ino80, Msantd5f1, Them4, Inca1, Or1e1, Gsta2, Prxl2a, Tacr3, St3gal1, Rassf9, H1f2, Dio3, Igfbp7,
Calb1, Cypt3, Sapcd1, Trabd2b, Sycp1-ps1, Ropn1l, Id4, Slc22a28, BC028528, Pglyrp1, Dppa2, Fam181b, Deup1, Krtap4-13, Lgals4, Serpinb1a, Abcb9, BC061237, Cyp2a5, Hrh3, Tsen2, Slc6a12, Gtf2a1l, 1700049E17Rik2, Rexo1,
C87414, Casp4, Col6a5, Tmc5, H2bc22, Pramel39-ps, H4c9, Slc1a1, Nefl, 2410039M03Rik, Calm5, Cdhr1, Teddm3, Fcgr3, Magel2, M1ap, Zfp560, Akr1b8, Tpo, Slc43a3, Stmn3, Clu, Gemin7, Gm9732, 9630003H22Rik,
Dgkk, Zfp516, H2bc26, H60a, Gabra1, Spdye4b, Cwc22, Fgf3, Dazl, Chrm3, Grem1, Cpb2, Fthl17e, Id3, Usp17lc, Crct1, Acbd7, Evx1, Pdgfrl, Lgals6, Popdc3, Antxr1, Hoxa11, AA986860, Efhb,
Speer6-ps1, Ppp1r2-ps7, Gfi1b, Pdlim3, Tspan1, Gm7969, Lmbr1l, Susd3, Clec10a, Snai1, 9330159F19Rik, Lrrn4, Hoxd10, Vav1, Crip3, Foxo6, Tcstv1a, Ackr5, Fgf5, Vax2, Hoxd13, 1700048B10Rik, Il1r2, Slc6a8

Down-regulated or lower (176):
1110002L01Rik, 1600029O15Rik, 1700084J12Rik, 2210416O15Rik, 2210418O10Rik, 2810427C15Rik, 3021401N23Rik, 4930515G16Rik, 4930544G11Rik, 4930555G01Rik, 4933427E11Rik, 5730410E19RIK, 6030442H21Rik, 6430519N07RIK, 8430428J23Rik, A830092H15Rik, Actc1, Actg2, Adra1d, Alpl, Ankrd55, Arhgap39, Arid1b, Arl8a, Atp7b,
AU018091, B230217O12Rik, Bag2, Bahcc1, Camsap3, Cbx6, Ccdc102a, Ccnd1, Cdk2, Cdk5r2, Cebpb, Cep170b, Cfhr1, Chlsn, Chst12, Cops2, Cryzl1, Dipk1b, Diras1, Dkk2, Dmrt1, Dusp3, E130101M22, E2f4, Efs,
Epn3, Fbxw18, Firre, Fkbp11, Fkbp9, Folr2, Foxq1, Gal, Galnt6, Gdf1, Gdf15, Gjb3, Gjb5, Glipr2, Glod5, Gm10165, Gm10759, Gm12503, Gm14325, Gm15032, Gm16223, Gm4371, Gm4532, Gm4862, Gm5766,
Gm6787, Gm6987, Gm9801, Gpc1, Grin2d, Gtse1, Gsr, Hacl1, Hnf1a, Hoxc5, Hpdl, Ifna5, Ifnz, Igdcc4, Inpp5d, Irf2bp2, Kat5, Kctd15, Klhl42, Kmt2a, Krtap13, Lama5, Lce1i, Lingo3, Lockd,
Lrp5, Ltb4r1, Ly6g6c, Ly6i, Macroh2a3, Mageh1, Mex3a, Mkx, Mmp23, Mvp, Nab2, Nhsl3, Nkx6-3, Or4c110, Or51ah3, Or52b3, Or5ak4, Or5h19, Or5w20, Or6n2, Or8a1, Or8g18, Orai3, Pawr, Pcbp1,
Phlda2, Platr25, Ppfia4, Ppm1n, Ppp1r27, Ppp3r1, Prl3b1, Psme3, Rbbp8nl, Rev1, Rhou, Rnf169, Rps15a-ps4, Sack1h, Sfrp4, Sft2d1, Sgk2, Sik1, Slc38a1, Slc4a7, Slc6a9, Smg8, Smyd1, Snhg14, Sox13,
Spaca4, Spaca5, Spata25, Spint2, Ssb, Stra6, Sts, Stxbp1, Sult2a8, Sycp3, Tagln, Tas2r118, Tfap2c, Tmem174, Tmem210, Tmem238, Ubl5b, Vwa3b, Zbtb34, Zfp109, Zfp229, Zfp827, Zfp932, Zfp950, Zfp982,
Znrf3
